Silenced gene: ZDHHC18
Species: Homo sapiens
Database: CM4AI KOLF21J CRISPRi Gene Perturbation Atlas, Harmonizome

Up-regulated genes (262):
LDLRAD2 TMIGD3 SERPINA1 FNDC7 LYPD5 MSX1 MBNL2 ODAD4 FGR FAM180B KCNT1 PPCDC GDPD3 TTC29 BRI3 FAM25A RADX SMARCAL1 SCNN1B ROPN1 SLC39A5 RLBP1 MID1 C5orf46 UBA5
SPP2 ABHD1 GOLGA6B ZBED6 KIAA1614 ZPLD1 WFDC10A BEST3 PROM1 ENTPD8 C1orf185 SIM2 PIK3C2G CALCOCO1 H3C3 SLC75A1 TEX53 VSIR RP1 H3-7 EIF4A1 ZNF764 PEAR1 ALDH3B1 TIA1
TAS2R13 CSNK1A1 ALKAL1 HNF4A CRYGN AOC1 APOF CTNND1 GCM1 SLC25A34 CLCNKB TTR RASA4B NFAM1 H2BK1 SLC6A18 JCHAIN LGSN SIGLEC9 DMBX1 SIRPB2 CTSE ATOH7 XPO5 SULT1B1
SIPA1 THPO ALAS2 MYZAP CXCL13 CD96 MINDY1 PCDHGA7 SLC4A2 KCNK3 SLC4A9 PRRX1 PTGER1 ZFP64 PSMA5 MYLK2 TUSC2 RERGL PITX2 OR9H1 CNOT7 GSTT2B IGIP OASL FGF10
MORN5 SEPHS1 CCDC181 CACNA1I SLC28A1 STMP1 DMRT1 DVL3 TICAM1 GET4 FBXO43 NAT16 STMND1 ACSM4 TIPRL PGK1 P2RY2 MS4A3 RHCG PDZD9 SH2D6 ST18 SPRN SSC5D TRPM8
SEL1L2 FOXA3 UMODL1 NPM1 ARHGEF15 HP BCO1 PTPN22 SMIM35 BLNK CCDC198 SNX4 PRDM13 ZNF609 NR0B1 YTHDC2 CCNB1 RHOJ LSMEM1 ITK GBX2 ASGR2 CFAP65 DUSP18 KCNG2
DNAAF1 HPX CYB561D1 GRM4 RIIAD1 TGS1 NTN5 HRH4 OPLAH CFAP46 GNAI3 POU3F3 POTEF GJB3 KCNE2 TBXT LRG1 SLC30A1 IL21R DYDC1 SIM1 RBP4 TLNRD1 BEX4 ZNF567
FIGLA SPINT4 PGA3 MDGA1 DIPK1C POF1B ST7 OR6C70 SCLY ALOX15B FEZ1 ZNF534 OSBPL1A SPOCK2 CH25H CFB HORMAD2 SERPINB3 ZNF503 CCNB3 NDEL1 SPEM1 LRRC56 FOXA2 PCDHGC3
PCSK1 CPNE1 CATSPERZ CCDC187 SLC22A16 PPP2R2A PDCD1 ASTL RAB3GAP1 DSG1 PIH1D1 GALNTL5 MEIG1 H4C14 USP36 OPRK1 APOC4 GAS2L2 TOR1A TMEM42 ACSBG1 WDR93 UBQLN1 MMEL1 ELFN1
PRAM1 ZNF843 PHOX2A DR1 MZB1 OR52K1 GABRR1 WNT9B DYNLT5 HTR6 KCTD4 SLC22A10 C9orf43 SLC5A9 BBS12 ISX ITGB7 DYNLL1 FAM153A WDR46 SRPX2 TSPAN19 TCEA3 GH1 ACKR2
PNMA6F SPDYC USP3 CLDN3 MORF4L2 GFI1 NGB AIPL1 PAQR3 GABRA4 NR1H4 NPB
